# CPC006 U937 6H-BRD-K54256913-10.0

Organism: Homo sapiens
Source: Enrichr library LINCS L1000 Chem Pert
Set type: genes differentially expressed after treatment with a drug or compound
Resource: https://clue.io/

Up-regulated or higher (84):
- AAGAB (alpha and gamma adaptin binding protein)
- ACO2 (aconitase 2)
- ADAM17 (ADAM metallopeptidase domain 17)
- ADCK2 (aarF domain containing kinase 2)
- ADRA1A (adrenoceptor alpha 1A)
- AFM (afamin)
- AGFG2 (ArfGAP with FG repeats 2)
- AGPAT1 (1-acylglycerol-3-phosphate O-acyltransferase 1)
- AGPAT5 (1-acylglycerol-3-phosphate O-acyltransferase 5)
- ALG12 (ALG12 alpha-1,6-mannosyltransferase)
- ANKRA2 (ankyrin repeat family A member 2)
- AP1M2 (adaptor related protein complex 1 subunit mu 2)
- APOA1 (apolipoprotein A1)
- ARHGAP12 (Rho GTPase activating protein 12)
- ARHGAP25 (Rho GTPase activating protein 25)
- ARMH3 (armadillo like helical domain containing 3)
- ATP2B1 (ATPase plasma membrane Ca2+ transporting 1)
- ATXN2L (ataxin 2 like)
- BATF (basic leucine zipper ATF-like transcription factor)
- BBS4 (Bardet-Biedl syndrome 4)
- BCKDHB (branched chain keto acid dehydrogenase E1 subunit beta)
- BRF2 (BRF2 general transcription factor IIIB subunit)
- BTF3 (basic transcription factor 3)
- BUB1 (BUB1 mitotic checkpoint serine/threonine kinase)
- CALY (calcyon neuron specific vesicular protein)
- CCHCR1 (coiled-coil alpha-helical rod protein 1)
- CD33 (CD33 molecule)
- CD63 (CD63 molecule)
- CDKL3 (cyclin dependent kinase like 3)
- CDX4 (caudal type homeobox 4)
- CDY1 (chromodomain Y-linked 1)
- CEP135 (centrosomal protein 135)
- CEP76 (centrosomal protein 76)
- CNIH1 (cornichon family member 1)
- CREB3L1 (cAMP responsive element binding protein 3 like 1)
- CTSS (cathepsin S)
- CTSZ (cathepsin Z)
- DAXX (death domain associated protein)
- DBP (D-box binding PAR bZIP transcription factor)
- DCAF6 (DDB1 and CUL4 associated factor 6)
- DMAC2 (distal membrane arm assembly component 2)
- DSG2 (desmoglein 2)
- ERG (ETS transcription factor ERG)
- ETV2 (ETS variant transcription factor 2)
- EXT1 (exostosin glycosyltransferase 1)
- FOXG1 (forkhead box G1)
- FTSJ1 (FtsJ RNA 2'-O-methyltransferase 1)
- GGCX (gamma-glutamyl carboxylase)
- GNAO1 (G protein subunit alpha o1)
- GZMK (granzyme K)
- HAX1 (HCLS1 associated protein X-1)
- HEMK1 (HemK methyltransferase 1, mitochondrial release factors N(5)-glutamine)
- HLA-DRB6 (major histocompatibility complex, class II, DR beta 6 (pseudogene))
- HNRNPD (heterogeneous nuclear ribonucleoprotein D)
- HNRNPH2 (heterogeneous nuclear ribonucleoprotein H2)
- HROB (homologous recombination factor with OB-fold)
- HUS1 (HUS1 checkpoint clamp component)
- IDUA (alpha-L-iduronidase)
- IGHM (immunoglobulin heavy constant mu)
- IL16 (interleukin 16)
- KAT8 (lysine acetyltransferase 8)
- KDM4B (lysine demethylase 4B)
- KRT38 (keratin 38)
- KRT8P12 (keratin 8 pseudogene 12)
- LIN7A (lin-7 cell polarity scaffold A)
- MPP3 (MAGUK p55 scaffold protein 3)
- NAXD (NAD(P)HX dehydratase)
- NEU2 (neuraminidase 2)
- NOX1 (NADPH oxidase 1)
- NR4A2 (nuclear receptor subfamily 4 group A member 2)
- NUCB1 (nucleobindin 1)
- OXCT1 (3-oxoacid CoA-transferase 1)
- PPP2R5D (protein phosphatase 2 regulatory subunit B'delta)
- PPP6R1 (protein phosphatase 6 regulatory subunit 1)
- PPWD1 (peptidylprolyl isomerase domain and WD repeat containing 1)
- PRPF40A (pre-mRNA processing factor 40A)
- PRUNE1 (prune exopolyphosphatase 1)
- PSMD13 (proteasome 26S subunit, non-ATPase 13)
- RBM6 (RNA binding motif protein 6)
- RPN1 (ribophorin I)
- TBC1D1 (TBC1 domain family member 1)
- TCP11L1 (t-complex 11 like 1)
- TFCP2 (transcription factor CP2)
- XK (X-linked Kx blood group antigen, Kell and VPS13A binding protein)

Down-regulated or lower (106):
ABCE1 ABHD2 ACOX3 ADAMTS2 AKR1C1 AKR1C3 ANO10 AOX1 ASS1 ATP2C1 ATP5F1D ATP7A ATP8A1 BABAM2 BDH2 BHLHE40 BLK BMP7 C2orf68 C2orf72 C6orf62 CAST CDC42EP1 CDK10 CDT1
CIAO1 CLCN4 COL8A1 CSGALNACT2 CYP3A43 DAG1 DCTN5 DHRS2 DPM3 DPYD DTNB ECEL1 EED EFR3B EIF2S2 EIF4A1 ENPP4 ENSA FMO2 FOLR3 GATA3 GBE1 GNRHR HHEX HYMAI
IER3 IL6ST INPP5K ITGB3 LDB3 MACROH2A1 MEAK7 NPTN NQO2 NR2F6 NRTN OGFOD2 PLOD2 PLP1 PLS3 PLXDC1 PLXNA1 PLXNB1 PMPCA PNLIPRP2 PODXL PPP1R14B PRPF18 RECK REX1BD
RFPL2 RIMS2 RNASEH2A SIKE1 SLC22A1 SLC22A5 SLC29A1 SLC30A10 SLC38A7 SLC3A2 SMNDC1 SOD2 SPINK2 SPPL2B SQLE SRC SRGN SSTR3 ST3GAL6 TCEA2 TLE1 TMEM267 TNFSF13 TOP2A VPS39
WASHC3 XBP1 ZNF443 ZNF821 ZNF83 ZNF862
